Cell-essential genes in JIMT-1
Homo sapiens, BioGRID ORCS

To identify gene hits at an FDR < 0.05, ORCS estimated FDRs for the CERES Avana dataset using customized gold-standard positive and negative sets of genes. The custom positive set included genes essential in at least 90% of cell lines in both the CERES Avana dataset (PMID:29083409) and the 10 lines included in Bertomeu et al. (PMID:29038160). The custom negative set included genes essential in zero cell lines from one of the two datasets and in <=10% of the other dataset.

Cells: JIMT-1 (Mammary Gland Tumor Cell Line)
Setup: Timecourse, 21 Days
Phenotype: cell proliferation
Library: Avana (CRISPRn, knockout, Cas9)
Format: Pool, negative selection
Genes scored: 17670
Analysis: CERES
Hit criterion: Score.2 (FDR) < 0.05
Study: Meyers RM (2017), PMID 29083409

Hits (1960):
SMU1, POLR2L, PSMA6, PSMB3, SNRPD1, SARS1, CCT3, PSMD14, YARS1, PRPF19, HAUS1, POLR2E, NARS1, RAN, WEE1, EIF2S1, PHF5A, ESPL1, EEF2, AIRIM, POLR3A, DTYMK, PPWD1, PSMD7, PSMB5,
YRDC, NEDD8, ATP6V1F, PSMA1, VPS25, ETF1, POLR2J, TRMT112, DYNLRB1, GINS2, UTP4, CHEK1, LSM2, ATP6V1B2, MASTL, SS18L2, RUVBL1, PSMA3, CDC123, RPLP2, PSMA4, KPNB1, RPL18, EIF3A, TUBG1,
CDK7, ANKLE2, PSMA5, SNRPF, BUB3, SF3A1, POLD3, SNRPB, NEDD1, NUDT21, UBTF, ALDOA, VCP, RABGGTB, PRPF8, RPS13, MMS22L, RCC1, SNRNP200, CDC16, RPS20, DBR1, GGPS1, POLR1C, SBDS,
TXNL4A, RBM14, SF1, NCAPG, KARS1, CDK1, POLR3H, RPL37, FARSB, CDC45, LYRM4, POLR2B, MIS18A, PSMA2, RRM2, HSPA9, INTS11, CDIPT, HNRNPK, XAB2, PMPCA, CARS1, RNGTT, ATP1A1, LRR1,
RPS6, DHX15, COPS3, MAK16, CHAF1B, RPS11, EIF5, LTO1, PDRG1, RBM22, DTL, BUD23, PSMD13, AARS1, POLR3F, ATP6V0C, PUF60, EIF3CL, SNU13, SFPQ, RRM1, WDR18, WDR82, GUK1, KIF18A,
PELP1, RPS29, ERH, XPO1, SAE1, MAD2L2, CENPN, U2AF1, SOD1, WDR77, YKT6, POLR3B, UBL5, TRNT1, RFC2, POLR2I, UTP15, SPC24, RPL23, TBC1D3C, DDX49, ABCE1, TRAPPC3, SDE2, DPAGT1,
RPL27, WDR43, SNRPA1, HDAC3, POLR1A, PAFAH1B1, METTL16, SF3B3, KIF11, COPA, CDC23, TUBB, PWP2, SRP54, PRELID1, CLTC, COPB2, SNAPC1, SRSF2, CLNS1A, MTBP, TARS1, DNAJC17, RPL12, DONSON,
RPL3, PRC1, CIAO1, NSF, RBM8A, MTREX, CRCP, PRPF38A, RSL24D1, CTPS1, TSR1, TFRC, GAPDH, DDB1, RPS15A, LSM7, ALG11, WDR12, BUB1B, RPL4, ARL2, MTOR, DHX37, NUTF2, NIP7,
ECD, ANAPC11, DHX8, YJU2, HARS1, BUD31, ISY1, ANAPC4, BIRC5, AURKB, EIF2B3, TIMELESS, RPL18A, CDC5L, MYC, OSGEP, WDR55, TUBGCP5, ZNF830, ZMAT2, PRMT1, DNM2, DDX55, TXN, ATP6V1A,
RPL17, RPL11, PPP4C, ARIH1, SCAP, WARS1, GINS1, CHMP6, CAPZB, TRAPPC11, TARDBP, RPS16, PCNA, GTF2A2, TIMM10, POLR3K, SF3A2, CPSF2, CKAP5, CDCA8, RPL14, ELP6, CNOT3, SPOUT1, CDC27,
TOP2A, SNW1, POLE, PGD, DHDDS, PSMB4, SEC13, PPP1R8, PRPF31, ATP6V0B, POLR2A, XRCC6, RPL10A, MCM5, TRAPPC1, HAUS5, NUP43, RRP12, COPB1, SNRNP25, FBL, CCT4, WDR3, TUBGCP2, RAD9A,
CPSF4, DDX56, RPA1, SF3B5, RPP21, RACGAP1, NCBP2, MED30, INTS6, RPL7, PSMD4, WDR1, TRAPPC4, EIF4A3, RNPC3, PSMB6, RPS9, SEH1L, DUT, SNRPC, CENPW, WDR5, EFTUD2, ELP3, ADSL,
DYNC1H1, ATP6V1G1, FEN1, PRELID3B, SSU72, SRSF3, RABGGTA, TUBA1C, RPF2, PMPCB, CHMP2A, ELP2, WDR7, DDX54, PKMYT1, NOP58, THAP1, GINS4, HINFP, SNRPB2, NOC3L, ELOB, INTS3, ACTL6A, COPS6,
DYNC1I2, MFAP1, NRDE2, SF3B4, CLP1, IK, SNAPC5, RPL9, EIF3I, ACTR6, MARS1, SEC61A1, LSM8, CENPK, TOP3A, WDR75, SNRPE, ORC6, SNRPD2, CDC20, INTS9, SCFD1, COPS5, VMA22, POLE2,
TONSL, PLK1, TANGO6, CIAO3, PRKRA, LONP1, GPN2, URM1, TTC27, IMP4, RPS23, RPL24, ARMC7, ATP2A2, LUC7L3, RUVBL2, SMC2, PRIM1, ISCU, TBC1D3H, KRR1, FAU, ILF2, TCP1, MIS18BP1,
EIF1AD, UBE2M, TBCB, CHAF1A, USP5, EIF4A1, CDC7, UQCRH, CPSF1, CTCF, MCM7, GPN1, XRN2, NOL10, PSMB2, ELP5, TNPO3, CWC22, RPL5, NUP93, HAUS4, TRAPPC8, NAA50, NOP10, EMC3,
COPS8, POLR2G, WDHD1, SNRPG, NSA2, TOMM22, TUT1, PPIE, MRPL21, DCTN5, RFC3, COPE, PHB1, MED11, CDK9, IPO7, RPS17, MED8, MVK, SYS1, RANGAP1, NPLOC4, GET3, AFG2B, RTCB,
PRMT5, CPSF3, RACK1, DHX33, RPA3, RSL1D1, RPTOR, CDC6, METTL14, VRK1, TPI1, RPL31, PSMA7, PDCD11, ENO1, NDC80, U2AF2, IPO11, POP5, TRIAP1, COG3, DDX10, NUP133, FCF1, NUP98,
CSE1L, VPS4A, TMA16, BANF1, CNIH4, SUPV3L1, RPS24, SUPT6H, PIK3C3, COPS4, POLR1B, URB1, RPL27A, USP36, PFDN2, EXOSC8, MCM6, CHD4, TRRAP, BMS1, SPRTN, PSMC1, NDOR1, ATP6V1E1, IARS1,
NELFB, NAPG, GEMIN5, IARS2, SF3A3, CDC37, RTTN, ANAPC2, PCBP1, PRPF6, NUP85, GRB2, PSMG4, SNRNP27, PPA1, PKM, OIP5, SLU7, FOXD4, WBP11, NACA, RPAIN, UBR4, CRNKL1, MDN1,
CHMP3, PPP6C, NOP56, ZMAT5, RBBP6, PES1, EIF2B2, SNF8, ACTR8, EXOSC5, POLR2C, PLK4, RIC1, RPL8, EPRS1, SUPT16H, ZPR1, PPP1R12A, MMS19, BYSL, ZBTB11, CSNK2B, AP2M1, SLC39A7, TAF6,
MTPAP, SF3B1, RPS28, POLD1, RBM25, SCD, DHFR, NAPA, CIAO2B, PSMC3, ILF3, PCBP2, VPS28, SPC25, RAC1, SRSF11, COPZ1, SRBD1, UBA2, TBL3, RPL7A, SASS6, SNRNP35, HAUS6, AFG3L2,
PAK1IP1, RPS19, NAA15, NSMCE1, SAP18, CCT8, BRF1, NFS1, SRSF7, RPS25, THOC7, CENATAC, HGS, GJA3, C19orf25, TAF7, SYMPK, RBBP4, PSMD6, BRD4, MSTO1, NLE1, DDX20, RPRD1B, DCTN6,
NBAS, HYOU1, KIF23, TBCA, SNAPC3, ACTR2, NAA20, YARS2, UPF1, DDX24, GTF3C6, RFC5, MFN2, LSM6, SSRP1, PPIL4, RPA2, CTDP1, NAE1, EIF3G, EMC1, DDX47, HNRNPC, SMARCB1, CCNH,
PRPF38B, TOPBP1, TRAPPC5, NUS1, CFL1, HEATR1, ESS2, ECT2, POLR2D, CCT2, CDC73, CCNK, TBCD, HNRNPU, PSMC5, HNRNPM, NOL9, TAF1C, ELP1, RAD21, GTPBP4, HSPD1, KANSL3, MED4, SMC3,
RPS27A, ZNHIT2, PMVK, DAD1, MARS2, EIF5A, KRABD5, RAD17, SBNO1, HSPE1, VARS1, HNRNPL, RPE, TSPYL5, RPS18, PPAN, TAF10, DMAP1, GET1, GPN3, ELL, GRPEL1, NOP9, AP2S1, EMC7,
SMC6, RPS8, GTF3A, INTS4, GOSR2, GALP, TUBGCP4, PABPN1, RPLP0, GEMIN6, PHB2, NCBP1, FAM25G, EIF3D, IMP3, WDR74, SENP6, FARSA, UNC50, RBM19, NVL, POLR1E, SYF2, INCENP, GARS1,
SUPT5H, INTS1, ACTR1A, MRPS21, DARS1, SMG1, EIF3F, SNAPC2, SNAP23, DNAJC11, DDX41, GPI, HARS2, CFAP298, BRIX1, PYROXD1, NIFK, UTP20, SNRNP70, SRRM1, SACM1L, RAE1, ALG14, PPP1R10, RAB6A,
EXOSC6, PLRG1, PRPF40A, PTPN23, PTAR1, RPN1, EIF2B1, AHCTF1, PSMB7, COASY, MCM2, IPO9, PMF1, ALG1, CINP, SAP30BP, JAZF1, SMG6, CCT5, PGS1, SON, PCID2, MCM4, CCT6A, TIMM9,
TRAIP, RPS14, MRPL43, HSPA5, KAT8, NMD3, SKIC8, TTK, ARCN1, BRF2, POLA2, EIF3E, VMA12, QARS1, VHL, GTF2B, POLR2K, UBE2N, RPS15, AQR, DHPS, CAD, SEM1, PSMC6, RBBP5,
NOP2, ZBTB35, HMGCS1, ACTB, RPP30, SGO1, PSMD2, LSM5, PNPT1, EXOSC2, FNTB, RTF2, EIF3B, RFT1, NHP2, RPAP1, EWSR1, DPH3, RRN3, MED18, DOHH, TARS2, TLN1, SNRPD3, TFB2M,
POLR1H, CHERP, EXOSC10, CDC40, UBE2L3, GSPT1, HAUS3, PCF11, CHCHD4, TOMM40, RFK, NUP160, UBAP1, MRPL39, ATR, TRMT5, TAF5, COPG1, CYCS, EIF3M, NOP14, MIS12, INTS7, MAD2L1, GTF2H4,
NUF2, LETM1, TXNL4B, ATP6V1D, ST20-MTHFS, ATF4, METTL3, RBBP8, WDR70, TUBGCP3, CTR9, PGAM1, SRP14, RPL37A, LSM4, CSTF1, NOP16, NOL6, GPS1, TFIP11, UBA3, PAXBP1, STX18, ANAPC1, NHLRC2,
THG1L, PSMD1, RPLP1, SEC61G, NUDC, POLR3C, RBM28, ZNF207, SKP1, PAM16, MPHOSPH10, RPP40, PPIL2, GMPS, RARS1, PREB, SMARCE1, EFL1, IPO13, NFYC, UFD1, ARID3A, NSMCE3, PI4KA, AFG2A,
TAF2, CDT1, VARS2, PPAT, MRPL23, FIP1L1, MRPL12, SNAPC4, CTNNBL1, ANKRD49, HSCB, CENPT, MED22, GTF2E1, NUBP2, CTU2, BCAS2, SNIP1, EXOSC4, GMPPB, PTBP1, DDX23, POLR2F, MED17, RIOK1,
MOCS3, GNL2, EEF1A1, RPL26, GNB1L, RBM48, SHQ1, KIN, PPP1R7, COG7, SART3, DDX42, UBE2I, KRI1, DSN1, POLR2H, TYMS, ANAPC13, THOC5, UPF2, RPS12, SPCS2, MRPL57, RNMT, RBM39,
TINF2, MRPS16, TIMM13, TICRR, MEPCE, PPARGC1B, PSMC2, ROMO1, RPL36, MBTPS1, FDXR, MRPL45, URI1, CHMP5, MRPL33, LSM3, MNAT1, PPCDC, YY1, BCLAF1, LARS1, DAP3, ZNG1B, DNM1L, H3C15,
FBXO5, LARS2, RPL15, TPR, PTPA, ALG2, DCTN2, DDOST, RPL35, YEATS4, SF3B6, PAICS, RBM17, VPS13D, UTP3, RPS3A, HNRNPH1, ERCC2, MVD, GBF1, HMGCR, RPAP2, YJU2B, BANP, NOB1,
RPL32, PELO, POLD2, ZCRB1, SUGP1, EARS2, NAT10, MRE11, SMNDC1, MED6, SRSF1, CNOT1, TIPIN, ANAPC5, SREBF1, STX5, SKA3, MRPS23, RMP64, ABCF1, CHGA, RPL13, LSG1, CSTF3, SMC4,
LCMT1, MCM3AP, MRPL20, PAF1, DENR, ATP6V1H, THOC1, RPL23A, ZNF236, KTI12, MRPL17, WDR73, TOP1, PFAS, RPS3, INTS5, DDX18, WDR24, NDC1, CHTF8, AQP7, TAMM41, RCL1, TPRKB, DNAAF10,
RPP14, PRPF4, SLC7A6OS, SPDL1, UMPS, HSPE1-MOB4, HAMP, HYPK, EIF4E, TSG101, RPL19, CCNA2, MRPL16, RAD51, ORC5, UBA52, RRP1, USP8, SRP72, NUP205, GINS3, ACIN1, NR2C2AP, COX7C, NOL12,
ATIC, LRRC37A3, NRF1, MRPL10, FARS2, TOMM20, ACTR10, CEP131, CHCHD1, MED28, MAT2A, EMC4, COPS2, ZCCHC9, MRPS6, DHX9, ZNF559, CSNK1A1, CDCA5, MRPL53, VIRMA, TERF2, MRPS24, H2BC11, RNF4,
MRPL15, GTF2H2C, C9orf78, ZFP90, RFFL, CACTIN, GAK, PFDN6, CRLS1, PDAP1, PNN, ORC3, NDUFAB1, SAMM50, ZNF407, ATP6V1C1, NRBP1, CMPK1, VMP1, TUBGCP6, MRPL55, SARS2, CIAPIN1, DR1, UBE2C,
SRP9, EBNA1BP2, NUBP1, RPL17-C18orf32, ESF1, SPCS3, MRPL49, RPL38, RAB18, GEMIN4, XPR1, TFAM, TPT1, EP400, GRWD1, ZC3H8, CDK11A, POLR3E, LCE1C, PCYT1A, RTRAF, TSEN54, QRSL1, GNL3, DPH1,
PDCD2, HAUS8, DDX11, DICER1, PABPC1, SMG5, TUBA1B, SMC5, RINT1, DHODH, PSME1, EIF4G2, BRCA1, SF3B2, STARD7, RHEB, KDM8, WTAP, MRPL4, HSD17B4, UROD, CENPA, PI4KB, SGF29, XRCC5,
LSM10, U2SURP, KCMF1, GTF2E2, HJURP, FAM32A, DET1, CEP43, CHMP7, EIF2B4, PPRC1, CMTR1, ETFB, PPP1R11, SMN2, POLR3D, FAF2, TTI1, POLRMT, HEMK2, NXF1, H2BC14, CHMP1A, EIF6, TMED2,
BNIP1, EEF1G, NAMPT, HUS1, TAF8, RNASEH2A, MRPL34, COG2, NBEAL1, BCS1L, MRPS27, TMEM167A, SRCAP, ZNF492, HEATR3, DCTN3, NOC4L, RBMXL1, STIL, RARS2, GPHRA, LTV1, CYC1, EXOC3, TEDC1,
AK6, SDHB, TTC4, PPP2R3C, TMED8, ZBTB17, POTEG, POLR1F, ELAC2, GTF2H2, CCT7, ANAPC10, UBE2D3, GFER, RPL36AL, MRPL18, TMED7, CENPP, BORA, GRAMD1A, EXOSC3, RPIA, SNUPN, H2BC4, INTS2,
MRPS11, AGAP6, RCOR1, DNAJC8, ANAPC15, PLA2G10, ZNHIT6, TBCC, CWC27, TMEM41B, TAPT1, PPP1R2, MRPL32, PSMD11, KAT5, NUCB1, PPIL1, CD2BP2, COG4, WDR33, VPS51, AARS2, PYM1, SETD1A, GTF2A1,
DIS3, SKA1, TP53RK, TICAM2, GFM1, GTF3C4, ITPA, SRP68, BUB1, RPL34, DDX59, WDR25, PRPF3, GTF3C2, CUL3, CWC25, ZNHIT3, SNRNP40, PSMB1, MCMBP, OR5K2, USPL1, CCDC51, OR1J1, ASNS,
ADAT2, DSCR4, PPIH, H2BC13, DDX51, UQCRC2, PRORP, IFITM3, ANKRD20A2P, SNRNP48, AURKA, FPGS, UTP6, COG5, EXOSC9, MRPS12, METAP1, MRPL40, FDPS, HNRNPA2B1, TACC3, DCTN4, TKT, INTS8, TEAD1,
ZSCAN20, CNN2, NOL11, PSMC4, NUP214, TSLIG1, PWP1, VPS41, CRKL, PSMD12, TMEM258, ORC1, OGDH, MRPL54, GTF2F2, SIN3A, SRFBP1, MYBBP1A, TAF13, RPAP3, PPY, PTPMT1, SSBP1, METAP2, IER3IP1,
MYO1H, MCM3, NUP88, CCNB1, RMI1, GOLGA6A, HMGN2, TIMM23, CCNL1, AHCY, POP1, CAMLG, ISG20L2, ATRIP, CTU1, C1D, RPS2, CCAR1, CUL1, SART1, ALYREF, STRN, MLST8, PTCD3, MED9,
SDHC, GGTLC2, VPS54, ERCC3, PPP2CA, BTBD9, NCAPD2, PSMD3, WDR83, MRPL14, COG6, DHX16, PPP2R1A, MRPL28, PNKP, EXOSC7, RAD51D, VPS52, OR7A17, CAND1, TTC1, GLMN, XPO5, TNNT1, RIOK2,
GEMIN7, MRPL35, NSMCE4A, EIF3H, ACOX1, SUMO2, CPSF6, CENPS, EIF4G1, MRPS5, UTP11, TIMM44, H2AX, IFITM2, CAP1, TRMT61A, NMT1, MED20, HAUS2, ZC3H18, TBC1D3B, FMC1-LUC7L2, TCOF1, FNBP4, ARPC4,
SOD2, DBF4, UFM1, DLST, AKIRIN2, NUP35, NUP153, TELO2, CHORDC1, GCN1, POGZ, GTF3C1, RCC1L, NUP155, ELOF1, SFSWAP, RRP15, MRPS25, PPAN-P2RY11, HOXD13, PSMG3, ARRB1, CEBPZ, GABPB1, MRPL38,
HIRA, MRPL2, UTP25, NUP62, NBPF3, ALDH18A1, KANSL1, UBC, NOP53, KCNC3, ADAT3, RPF1, TMED10, AGAP5, UQCRFS1, MRPS22, VPS45, TNNT2, ADSS2, VPS18, ATP6V0D1, OR1D2, MZT1, NPHS1, PPP1R15B,
MED10, MRPS34, RNASEH2C, SNRPA, EIF2B5, BARD1, NELFA, MRPS14, CXXC1, NOL7, DIMT1, MYADM, MRPS10, GTF2H3, TUBA1A, MRPS18B, TSEN2, REV3L, MAGOH, YAE1, CYB5B, RPL41, UTP23, PRKRIP1, MRPL36,
PEX1, THAP11, KRT18, NFYB, TTI2, SYT1, NSUN4, EIF4B, TBCE, BAP1, SPDYE1, FAM86B1, RPS27, TTF2, YEATS2, OVOL2, TRAPPC13, TAF1A, FXN, XRCC3, MRPL41, TBL1XR1, ACLY, THOC3, AAAS,
PIK3CA, E4F1, NCAPH, GMNN, MRPL46, NOS1AP, ZNF254, GTF3C5, SDHD, YTHDC1, TGS1, CFDP1, EXOC5, PITRM1, ATP5F1B, NUMBL, BRAT1, HSD17B12, ZW10, ARPC3, EXOC7, EMC6, EPN3, MRPS26, DNAJA3,
NUP107, H3-3A, RPS5, NUCLEOLIN, MRPL22, PNISR, IYD, DNLZ, PEX6, FTSJ3, RRP7A, COP1, USP39, NOLC1, RFC4, RAD1, BDP1, GSDMA, OPA1, RNF40, OR1E2, RNF20, ARGLU1, SDAD1, PEX26,
EEF2KMT, LURAP1L, SET, TGFB1I1, DDX19B, TPX2, RANBP2, MRPL30, OR7D4, NSL1, CADM4, MRPS2, SRP19, PSD4, HSP90AB1, NGDN, KANSL2, SLC38A7, ANLN, RNF14, SPATA31A6, EIF5B, GOLGA8R, CCDC174, DCTN1,
RBAK-RBAKDN, GET4, INS, DDA1, PDPK1, TBC1D20, CDAN1, DDX6, RRS1, EXOSC1, LIN52, COG1, TBP, GART, TIMM29, ZNF253, CENPC, RPL6, ACACA, CYFIP1, UTP18, MRPS35, TXNRD1, H2AC13, KNL1,
HMGB1, RFC1, CTNNA1, NELFCD, OR8D1, MRPL37, ZNG1C, CENPH, USE1, NAA25, SLC16A5, RNPS1, GUCA2A, SLC2A1, PPA2, INO80B, EXOC4, RPUSD4, ZNF317, CCDC159, DCPS, ZNF195, MTG2, MRPS7, CNOT9,
MRPL13, CCDC86, MED21, C1QBP, H3C13, COX5B, OR2T3, WSCD2, NUDCD3, SURF6, ZNF480, MRTO4, BTF3, ZNF442, VPS72, TSEN34, SCAF1, MCRS1, NDUFS5, SDHAF2, PSMD8, ZNF574, CDC42, ATP5MF, ZNF217,
ARFRP1, WBP4, PABPN1L, RPL7L1, MATR3, NPAT, GATA3, NSMCE2, CDCA3, PPP4R2, MAU2, BHMT2, PHAX, CCDC9, LRRC37B, SLC7A8, MTHFD1, LARP1, RGP1, ANKS6, ELP4, GTF2I, DNAJC9, INO80, UQCRC1,
HCRTR1, LINC03040, DHX36, NFRKB, ELOC, LSM11, ANKRD11, TMEM184A, CHLSN, ALG1L1P, FGF10, TUBB8, PTCD1, XPO7, SLC35G6, CCDC59, DDX46, PFN1, UQCRB, LENG8, KDM2A, CCDC144A, DDX39B, H2AC20, LINC03124,
BOP1, RBX1, OTOP1, CDK2, MRPL19, H2AC12, TFG, AATF, PPM1E, ATP5F1A, WARS2, PLEKHG3, LSP1, MRPL9, INTS14, DPH6, WBP1L, DRAP1, ZNF382, SEPHS1, SEPSECS, PGP, NELFE, HEXIM1, MRPL47,
URB2, NAA35, NAF1, ACTR3, RGPD6, POLE3, MRPS18C, DNTTIP2, PCDH1, BCCIP, DHFR2, RAB1B, PAPOLA, H2BC3, RTF1, PC, SLC25A26, C8orf44, MRPL51, TUSC3, RPP38, DOLK, LCE3C, TPP2, H2BC6,
TEX10, NDE1, CENPE, SMARCA5, NOC2L, ICE1, SRPRB, BRCA2, TAF1B, ZNF468, RAB10, OR2M3, RPSA, ARPC2, ASB4, POLG2, SAP130, ATXN10, MRPL44, CAPRIN2, CFD, DPH2, KLC2, IFNLR1, TRIT1,
SRRT, SRF, NKAPD1, DDX52, GLE1, CXCL14, MRPL27, ARMH3, OR1J4, WAC, FDX2, SGPP1, PTPN11, ISCA2, VPS35, CSDE1, LIN9, COG8, DNAJA1, ST20, DEK, POLR1G, ATP5PB, COX6C, SMAGP,
GDA, COX17, ORC4, PRDM10, ATP5F1D, MKNK1, MED7, COX15, SEC16A, HLA-C, TNFAIP2, SLC35B1, PISD, GARIN5A, NDUFB9, FOSL1, POLG, AIDA, MRPL3, ZFC3H1, CENPU, CENPO, RPL13A, STEAP3, PNO1,
TAF3, DDX19A, ZNF692, EGLN2, LEMD2, PRRC2A, SLC35C1, RPS10, COA7, COX10, NOPCHAP1, CPNE7, KEAP1, MRPS18A, GOLGA6L6, CENPS-CORT, MPHOSPH6, YBX1, KRTAP5-7, EIF3J, POU5F1B, CACNB3, COX5A, NCKAP1, PGM3,
CRIPTO, CASQ1, NUP54, CLDND1, SLC39A5, CPOX, VEZT, OR4E2, SDC1, SCAF4, LAMTOR4, ACHE, MYBL2, SPTSSA, TUBD1, GTF2F1, CUL2, WDR36, SDHA, TWNK, NPIPA1, RHOA, TRPV3, CBX1, ZZZ3,
ZNF335, GPR17, INAFM1, PPCS, GPX5, RPN2, EFR3A, ITGB7, RPS19BP1, CRACD, BET1, RNF8, ERICH6B, AMD1, TMX2, TRIP6, GADD45GIP1, TADA2A, UCHL5, MED26, MED29, SRRM2, BRAP, MEIS3, PARS2,
TMEM64, RAD51C, DDX21, KRT10, JHY, H2AC6, SEC63, PXN, REV1, ATL2, PPIAL4D, TUFM, ELAVL1, VPS29, IFT70A, AMBRA1, RND1, MRGBP, TADA3, NOM1, ERVW-1, ZNF35, CDC42SE1, STRAP, SEPHS2,
OSTC, SUPT4H1, GOLGA8K, POP7, MICOS10, DDTL, OR7A10, CWF19L2, TCL1B, CFAP20, ACO2, LIAS, GTF2H1, CCDC144NL, TUBA3D, ZNF169, GNPNAT1, GPR137, KLHL11, PPP1CB, ZBTB4, MEAF6, JMJD6, MEPE, EEF1B2,
NUCKS1, TBC1D29P, RNF5, IGSF3, RIPK3, SUGT1, MINDY2, NARS2, DHX35, TEX2, OR4F4, EIF1, ZNF446, PIK3R4, SGSM2, TFDP1, RPL30, PDCD5, RBM42, EAF1, ATOH1, PDCD7, GABPA, XRCC2, DDX27,
TRIP12, SPDYE2, ILK, OR10C1, C19orf12, LCN10, NPEPPS, HTR7, SERBP1, CRYAB
